Set: hydrastinine-1436
Species: Homo sapiens
Database: Harmonizome dataset CMAP Signatures of Differentially Expressed Genes for Small Molecules
Set type: small molecule perturbation
Association: gene-small molecule associations by differential expression of gene following small molecule perturbation
Measurement: gene expression by microarray

Increased expression (98):
- ABCA1 (ATP binding cassette subfamily A member 1)
- AIF1 (allograft inflammatory factor 1)
- AKAP13 (A-kinase anchoring protein 13)
- ATAD2B (ATPase family AAA domain containing 2B)
- ATP2C1 (ATPase secretory pathway Ca2+ transporting 1)
- BAZ2B (bromodomain adjacent to zinc finger domain 2B)
- BCL2L14 (BCL2 like 14)
- BLTP1 (bridge-like lipid transfer protein family member 1)
- BMP15 (bone morphogenetic protein 15)
- CA5BP1 (carbonic anhydrase 5B pseudogene 1)
- CACYBP (calcyclin binding protein)
- CHML (CHM like Rab escort protein)
- CIITA (class II major histocompatibility complex transactivator)
- CLEC1B (C-type lectin domain family 1 member B)
- CNGB3 (cyclic nucleotide gated channel subunit beta 3)
- CNNM2 (cyclin and CBS domain divalent metal cation transport mediator 2)
- CR1 (complement C3b/C4b receptor 1 (Knops blood group))
- CSH2 (chorionic somatomammotropin hormone 2)
- CYB561 (cytochrome b561)
- CYP2C9 (cytochrome P450 family 2 subfamily C member 9)
- CYP2D6 (cytochrome P450 family 2 subfamily D member 6 (gene/pseudogene))
- DDX3X (DEAD-box helicase 3 X-linked)
- DLX2 (distal-less homeobox 2)
- DUS2 (dihydrouridine synthase 2)
- DYRK2 (dual specificity tyrosine phosphorylation regulated kinase 2)
- E2F4 (E2F transcription factor 4)
- ELMO2 (engulfment and cell motility 2)
- FBXO31 (F-box protein 31)
- FN1 (fibronectin 1)
- G6PC3 (glucose-6-phosphatase catalytic subunit 3)
- GAB2 (GRB2 associated binding protein 2)
- GALNT10 (polypeptide N-acetylgalactosaminyltransferase 10)
- GFOD2 (Gfo/Idh/MocA-like oxidoreductase domain containing 2)
- GLS (glutaminase)
- GUSBP3 (GUSB pseudogene 3)
- H4C11 (H4 clustered histone 11)
- HMX1 (H6 family homeobox 1)
- ICAM1 (intercellular adhesion molecule 1)
- IDH3G (isocitrate dehydrogenase (NAD(+)) 3 non-catalytic subunit gamma)
- KPNA1 (karyopherin subunit alpha 1)
- KRT2 (keratin 2)
- LAD1 (ladinin 1)
- LDOC1 (LDOC1 regulator of NFKB signaling)
- LILRB2 (leukocyte immunoglobulin like receptor B2)
- LOC729164
- LRRN2 (leucine rich repeat neuronal 2)
- MAP7D3 (MAP7 domain containing 3)
- MED18 (mediator complex subunit 18)
- MED31 (mediator complex subunit 31)
- MVK (mevalonate kinase)
- NAA80 (N-alpha-acetyltransferase 80, NatH catalytic subunit)
- NFAT5 (nuclear factor of activated T cells 5)
- NOTCH1 (notch receptor 1)
- NR1D2 (nuclear receptor subfamily 1 group D member 2)
- NR4A1 (nuclear receptor subfamily 4 group A member 1)
- OGA (O-GlcNAcase)
- OGFOD3 (2-oxoglutarate and iron dependent oxygenase domain containing 3)
- OR1F1 (olfactory receptor family 1 subfamily F member 1)
- OR2S2 (olfactory receptor family 2 subfamily S member 2)
- OR52A1 (olfactory receptor family 52 subfamily A member 1)
- PGAP6 (post-GPI attachment to proteins 6)
- PODNL1 (podocan like 1)
- PPP2R1B (protein phosphatase 2 scaffold subunit Abeta)
- PRPF39 (pre-mRNA processing factor 39)
- PRR14L (proline rich 14 like)
- PTGDS (prostaglandin D2 synthase)
- PTMA (prothymosin alpha)
- RBBP5 (RB binding protein 5, histone lysine methyltransferase complex subunit)
- RNGTT (RNA guanylyltransferase and 5'-phosphatase)
- RNMT (RNA guanine-7 methyltransferase)
- RPS11 (ribosomal protein S11)
- RRP15 (ribosomal RNA processing 15 homolog)
- RUNX1T1 (RUNX1 partner transcriptional co-repressor 1)
- SERPINA4 (serpin family A member 4)
- SIGLEC7 (sialic acid binding Ig like lectin 7)
- SLC17A7 (solute carrier family 17 member 7)
- SLC7A9 (solute carrier family 7 member 9)
- SNHG14 (small nucleolar RNA host gene 14)
- SPART (spartin)
- STX2 (syntaxin 2)
- SYNGR1 (synaptogyrin 1)
- TBC1D4 (TBC1 domain family member 4)
- TEFM (transcription elongation factor, mitochondrial)
- THBS3 (thrombospondin 3)
- THRB (thyroid hormone receptor beta)
- TMPO (thymopoietin)
- TPR (translocated promoter region, nuclear basket protein)
- TRIB2 (tribbles pseudokinase 2)
- TTC3 (tetratricopeptide repeat domain 3)
- TTLL3 (tubulin tyrosine ligase like 3)
- TUBA4B (tubulin alpha 4b)
- UMPS (uridine monophosphate synthetase)
- WHR1 (winged helix repair factor 1)
- YIF1B (Yip1 interacting factor homolog B, membrane trafficking protein)
- YLPM1 (YLP motif containing 1)
- ZFYVE9 (zinc finger FYVE-type containing 9)
- ZMAT3 (zinc finger matrin-type 3)
- ZMYND11 (zinc finger MYND-type containing 11)

Decreased expression (100):
- ASB8 (ankyrin repeat and SOCS box containing 8)
- ARHGAP4 (Rho GTPase activating protein 4)
- PTX3 (pentraxin 3)
- BIN2 (bridging integrator 2)
- SIPA1 (signal-induced proliferation-associated 1)
- SLC2A4RG (SLC2A4 regulator)
- GTF3C5 (general transcription factor IIIC subunit 5)
- MED9 (mediator complex subunit 9)
- MINDY3 (MINDY lysine 48 deubiquitinase 3)
- URM1 (ubiquitin related modifier 1)
- PEF1 (penta-EF-hand domain containing 1)
- CLDN11 (claudin 11)
- TET3 (tet methylcytosine dioxygenase 3)
- NUDT2 (nudix hydrolase 2)
- PEX26 (peroxisomal biogenesis factor 26)
- SPATA2L (spermatogenesis associated 2 like)
- DERL2 (derlin 2)
- KPTN (kaptin, actin binding protein)
- HSPBP1 (HSPA (Hsp70) binding protein 1)
- DGAT1 (diacylglycerol O-acyltransferase 1)
- ZNHIT2 (zinc finger HIT-type containing 2)
- MPST (mercaptopyruvate sulfurtransferase)
- POLD1 (DNA polymerase delta 1, catalytic subunit)
- DCLRE1A (DNA cross-link repair 1A)
- AUH (AU RNA binding methylglutaconyl-CoA hydratase)
- CTDP1 (CTD phosphatase 1)
- MRPL33 (mitochondrial ribosomal protein L33)
- TMEM127 (transmembrane protein 127)
- UNC93B1 (unc-93B1 regulator of TLR signaling)
- PDSS2 (decaprenyl diphosphate synthase subunit 2)
- UBE2NL (ubiquitin conjugating enzyme E2 N like (gene/pseudogene))
- MON1B (MON1 vesicular trafficking associated B)
- NRGN (neurogranin)
- STARD3 (StAR related lipid transfer domain containing 3)
- RNASE6 (ribonuclease A family member 6)
- POR (cytochrome p450 oxidoreductase)
- DTX4 (deltex E3 ubiquitin ligase 4)
- TRMT2A (tRNA methyltransferase 2A)
- CARHSP1 (calcium regulated heat stable protein 1)
- COX6A2 (cytochrome c oxidase subunit 6A2)
- ERCC8 (ERCC excision repair 8, CSA ubiquitin ligase complex subunit)
- CFAP74 (cilia and flagella associated protein 74)
- TAC3 (tachykinin precursor 3)
- MAGT1 (magnesium transporter 1)
- GMPPB (GDP-mannose pyrophosphorylase B)
- CCDC6 (coiled-coil domain containing 6)
- MACROD1 (mono-ADP ribosylhydrolase 1)
- BCL7B (BAF chromatin remodeling complex subunit BCL7B)
- RAB3IL1 (RAB3A interacting protein like 1)
- POMT1 (protein O-mannosyltransferase 1)
- RP2 (RP2 activator of ARL3 GTPase)
- WDR19 (WD repeat domain 19)
- TMED1 (transmembrane p24 trafficking protein 1)
- RNF187 (ring finger protein 187)
- GALR3 (galanin receptor 3)
- PISD (phosphatidylserine decarboxylase)
- TUBB6 (tubulin beta 6 class V)
- TPK1 (thiamin pyrophosphokinase 1)
- NPC2 (NPC intracellular cholesterol transporter 2)
- E4F1 (E4F transcription factor 1)
- ACYP2 (acylphosphatase 2)
- EGLN2 (egl-9 family hypoxia inducible factor 2)
- DDX54 (DEAD-box helicase 54)
- RABGGTA (Rab geranylgeranyltransferase subunit alpha)
- ZNF426 (zinc finger protein 426)
- XKR8 (XK related 8)
- DYRK4 (dual specificity tyrosine phosphorylation regulated kinase 4)
- ATG14 (autophagy related 14)
- MPC1 (mitochondrial pyruvate carrier 1)
- BLVRB (biliverdin reductase B)
- HYAL2 (hyaluronidase 2)
- QPRT (quinolinate phosphoribosyltransferase)
- HAAO (3-hydroxyanthranilate 3,4-dioxygenase)
- DECR2 (2,4-dienoyl-CoA reductase 2)
- MXRA8 (matrix remodeling associated 8)
- YJU2B (YJU2 splicing factor homolog B)
- CNP (2',3'-cyclic nucleotide 3' phosphodiesterase)
- STARD5 (StAR related lipid transfer domain containing 5)
- MAP1S (microtubule associated protein 1S)
- PANK4 (pantothenate kinase 4 (inactive))
- ZNRD2 (zinc ribbon domain containing 2)
- H2BC12 (H2B clustered histone 12)
- ASB13 (ankyrin repeat and SOCS box containing 13)
- CORO7 (coronin 7)
- PIEZO1 (piezo type mechanosensitive ion channel component 1 (Er blood group))
- ANKRD28 (ankyrin repeat domain 28)
- BCL7C (BAF chromatin remodeling complex subunit BCL7C)
- SH3GL1 (SH3 domain containing GRB2 like 1, endophilin A2)
- HPS6 (HPS6 biogenesis of lysosomal organelles complex 2 subunit 3)
- NEU1 (neuraminidase 1)
- SREBF1 (sterol regulatory element binding transcription factor 1)
- YJU2 (YJU2 splicing factor homolog)
- PLA2G12A (phospholipase A2 group XIIA)
- CENPT (centromere protein T)
- NUDT6 (nudix hydrolase 6)
- C1GALT1 (core 1 synthase, glycoprotein-N-acetylgalactosamine 3-beta-galactosyltransferase 1)
- LY6E (lymphocyte antigen 6 family member E)
- ENTPD6 (ectonucleoside triphosphate diphosphohydrolase 6)
- ERCC2 (ERCC excision repair 2, TFIIH core complex helicase subunit)
- PAQR4 (progestin and adipoQ receptor family member 4)
